Set: PLA2G6
Species: Homo sapiens
Database: Harmonizome dataset LINCS L1000 CMAP CRISPR Knockout Consensus Signatures
Description: phospholipase A2, group VI (cytosolic, calcium-independent). The protein encoded by this gene is an A2 phospholipase, a class of enzyme that catalyzes the release of fatty acids from phospholipids. The encoded protein may play a role in phospholipid remodelling, arachidonic acid release, leukotriene and prostaglandin synthesis, fas-mediated apoptosis, and transmembrane ion flux in glucose-stimulated B-cells. Several transcript variants encoding multiple isoforms have been described, but the full-length nature of only three of them have been determined to date. [provided by RefSeq, Dec 2010] (NCBI Entrez Gene Database, 8398)
Link: https://ncbi.nlm.nih.gov/gene/8398
Set type: gene perturbation
Association: gene-gene associations by differential expression of gene A following perturbation of gene B
Measurement: gene expression by L1000 assay

Increased expression (250):
STK10, SLPI, RB1, COL4A5, DEFB1, TFPI2, NVL, SPTSSA, LCN2, TGM2, DHCR24, ARG1, RAD23B, CXCL1, STEAP1, S100A9, NR2F2, JCHAIN, ALDH1A3, EIF5A, CSTA, MUC16, THBS1, CDC42, DEGS1,
SVIL, ARPP19, GPM6B, FCN1, SERPINF1, TBC1D8, CAMK2N1, KLK6, CXCL12, PALMD, DEFA4, TBC1D9, ZKSCAN1, MEIS1, RNF167, NIBAN1, LAPTM4B, INPP5A, CALML5, CHP1, ACP3, KLK7, FUS, RNF144A, ACP5,
MMP10, MSMB, RARRES1, AQP3, KLK5, CCNF, AP1S2, FAM171A1, ADH1B, S100A7, FOXC1, SERPINA5, RER1, GNB2, SPON1, KRT5, IGFBP2, RELN, KHDRBS3, TFAP2C, CXCL8, PERP, SERPINA3, GLCE, TMOD1,
FIS1, AKR1C2, ST6GAL1, CRK, ARID4A, ATP6V0D1, SLC38A2, MPHOSPH8, AHNAK, PLA2G2A, OSR2, MARCKS, PDLIM3, AQP9, SORT1, BID, XIC, COG5, EHF, SORBS1, AKR1C1, PIP4K2A, CLGN, CST6, NR2F1,
GANAB, KLK8, EMP2, TACSTD2, TMED9, WT1, APOA1, ATRN, WDR26, NEFH, SLC44A4, PI3, SLC26A2, CCNE2, NBL1, RBM3, DHRS7, DLST, APOB, CRIP2, PDAP1, FLNA, GLTP, CAST, S100A2,
APMAP, HOMER2, SFRP4, CES1, LTF, PTGS1, CLCA2, CXCL2, CYB5A, CAMP, ZFP36L1, PIP5K1A, POLR2D, MAVS, LTBP1, DCN, PIP, WFDC2, FGB, AADAC, LYPD1, CAPZB, PRG2, SCGB1A1, PNRC1,
PON2, ALDH1A2, OAT, SFRP1, TXNDC9, CCNB2, CPOX, AEBP1, AKR1B1, ADAMTS1, STXBP2, IDI1, ORC5, KLK10, SERPINB3, EHBP1L1, SRPX, MREG, C1orf115, DES, BPHL, PPP3CB, LUM, GYG1, SLC22A4,
CCDC47, SHROOM2, AKAP12, MPO, KMO, B4GALT5, GRB14, FCGR3B, MMP8, KLK11, ARPC1A, BPI, ADGRA3, CEACAM8, MCOLN1, CROT, CAV1, MED6, CHMP4A, GULP1, TMEM45A, UGT2B28, CAV2, FHOD3, NSDHL,
TARP, TNFAIP3, C5AR1, WLS, APOC3, PPID, TEAD1, ITGB1BP1, BCHE, COL6A2, CELSR2, KCNG1, PLEKHF2, ESR1, KRT6A, AP1S1, P4HB, OPN3, LAMP2, FAT2, ARRB2, PIK3R1, NKX3-1, CWH43, METRN,
PLCB1, DUSP5, PCBP4, STK38, ROBO1, TCF21, TMOD3, ATP2B4, MARCO, UBE2E3, EIF4A3, RETN, F12, MYO5C, ADGRG6, SGMS1, FOXA1, ELOVL5, M6PR, ATF7IP, ZNF217, FGF13, TM7SF2, ZNF410, RAP2C

Decreased expression (250):
TLCD3A, RPS4Y1, LSM5, POSTN, CXCL14, TOX, RGS13, RBM34, LMO3, RNF128, LGALS4, ABHD4, CTSZ, PNMA2, CHI3L1, BMP2, KCNJ16, EIF1AY, SPINK1, IFIT3, ANXA10, LOXL2, MN1, SPATA20, RGS5,
DUOX2, GPX2, LMO2, TNS3, ABCC3, MX2, HNMT, KDM5D, HERC6, IFI44L, ACKR3, GOLGA8H, ACAA2, COL5A2, MTMR11, NAP1L3, DDX3Y, C2CD5, PLAAT3, IKZF1, NKX2-1, TG, BEX1, TRIM22, SLC25A46,
CXCL10, IFIT1, TFF2, BTF3P11, SLC4A4, GAB2, MARCKSL1, FLT1, KBTBD11, CRABP1, CDH17, TMEM176B, BGN, DMD, PFKP, STC2, OAS1, NOTCH3, SOCS1, IFI27, MX1, GNA13, KCNJ15, FEZ1, TNFAIP6,
FCGBP, TFF1, MT1H, IFI6, DOK5, PRKD3, ARHGEF40, HEPH, TMEM176A, MYL6B, ENOPH1, REX1BD, PLAAT4, SLC75A1, PPP1R16B, CYP27B1, TFF3, CEACAM5, TSHR, GSTP1, ECM1, NDRG1, ADM, GALNT10, CTSE,
MYBPC1, IRAG2, COL11A1, BST2, RNF19B, HOPX, GALNT12, LGR5, PLOD2, AKAP1, VAMP1, RTP4, SLC7A8, S100A10, UCHL1, ARL14, PPT1, SCRG1, KCNE4, JMJD6, PROM1, IMPA2, DNM1L, TSPAN8, BANK1,
NDUFA3, CIAO3, EZR, GRK5, PLXND1, ITM2A, RSAD2, PCDH17, DOCK9, ADGRF5, ELOB, XAF1, GJA1, MT1X, LRP8, LRP4, DLX5, MAP3K7CL, NEFM, SLC7A5, GPX7, GRHPR, COX17, GRAMD2B, PCP4,
MXRA5, IFIT2, AREG, AIM2, PTPRN2, NRCAM, PLSCR1, KCTD14, CAPG, HLA-B, CRYBG1, FGFR1, GABRB1, SCPEP1, TRAF3IP2, ZNF395, SLC39A14, LEFTY1, DRAM1, AVL9, GLUL, GAP43, JCAD, FUCA1, MFAP5,
BRINP1, LIN28A, THY1, GBP1, USH1C, ZNF423, LYZ, HAS2, MAN2A1, ATP8A2, RBM47, PTPRM, PRODH, DKK1, SFTPB, CCDC90B, RTN2, SULT1C2, ZNF281, GCNT3, ARHGDIB, DYNC1I1, ELN, GSTT1, THPO,
DYNLL1, IFRD2, IFIT5, OAS2, CR2, VSNL1, CA9, CMAHP, VWF, SLC2A3, PAK1, SPINK4, CPE, TPK1, L1TD1, EPS8L3, PLVAP, TAP1, PAM, CDC20, ELMO1, GBP2, CDK5RAP3, NDUFV2, CHGB,
MEN1, KRAS, SELE, MDFIC, GALNT1, ENTPD1, RIGI, RBPMS, IL21R, LGI1, COL8A1, SCD5, ALDH2, AMIGO2, OASL, CTSH, NUPR1, RIN2, DHRS2, NTRK2, EN1, RGS4, PLEKHM1, HSPA1A, IGFBP6
